# ILK

Organism: Homo sapiens
Source: Enrichr library LINCS L1000 CRISPR KO Consensus Sigs
Set type: genes differentially expressed after knockdown, knockout, mutation or overexpression of the named gene
Resource: https://maayanlab.cloud/sigcom-lincs/#/Download

Up-regulated or higher (250):
ABCA2, ABCA5, ABCA8, ACAN, ACSL1, ADGRG2, AK1, AKAP12, AKR1B1, AKR1B10, AKR1C1, AKR1C2, ALDH1A1, ALDH1A3, ALDH3A1, ANGPTL4, ANK2, ANPEP, APOD, AQP1, ATAD2, ATP5MC2, AUTS2, AZGP1, AZU1,
BBX, BCAS1, BGN, BHLHE41, BLNK, BMP6, BTG1, C7, CA2, CBX5, CCL19, CCND3, CCP110, CD14, CD36, CD38, CD74, CD93, CDC20, CDCA4, CDH5, CENPU, CFD, CFH, CHI3L1,
CILP, CLCA2, COL14A1, COL16A1, COL9A3, COMP, COXFA4L2, CRABP1, CRABP2, CRTAC1, CSGALNACT1, CSTA, CXCL12, CYBA, CYP1B1, CYP26B1, CYP4F3, DCN, DDX42, DEPP1, DEPTOR, DGLUCY, DHRS3, DLK1, DRC9,
EEF1D, EFEMP1, ENG, EPHB4, EXT1, F13A1, FA2H, FABP4, FAM171A1, FAM53B, FBLN2, FBXW12, FBXW7, FCGBP, FMO1, FOXC1, FOXJ1, FRZB, FXYD5, G0S2, GABARAPL1, GABRP, GALC, GATM, GOLGA8H,
GPRC5B, GPSM2, GPX3, GRB14, GSDMB, HCLS1, HDLBP, HMGA1, HMGB2, HOXC10, HOXC4, HOXC6, HSPG2, ICAM2, IGFBP5, IGFBP6, IGLL1, IL1RN, INAVA, IPO13, ISLR, ISYNA1, ITGB4, ITIH5, JAG2,
JUP, KAZN, KCNJ15, KCTD12, KLF2, KLF5, KRT14, KRT15, KRT16, KRT6A, KRT6B, KRT7, LAMP3, LAMP5, LEPR, LIMK2, LPCAT4, LTBP2, LTBP3, LYPD3, LYZ, MAF, MAGED1, MAN1C1, MCM7,
MDK, MED24, MFAP3L, MGP, MIA, MMP1, MT1X, MUC2, MUC5AC, MUC5B, MYL6B, MZB1, NDRG1, NGFR, NOTCH1, NOTCH3, NTRK2, NTS, NUCKS1, OPHN1, PADI2, PALM, PALMD, PAN2, PBX3,
PCDH9, PCK1, PDGFRA, PENK, PHLDB1, PKIA, PKP4, PLBD1, PLTP, PLXND1, POU2AF1, POU4F1, PRG4, PRKCSH, PROCR, PRTN3, PTGER4, PTGIS, PTPRN2, PUF60, RAB40B, RARRES1, RCAN2, RNASE1, RNF167,
RRAGD, RRBP1, S100A6, S100A8, S100A9, S100P, SCPEP1, SDC1, SERPINB5, SERPINE2, SFRP1, SFRP4, SIRPA, SIX2, SLC38A1, SOBP, SOX10, SPHK1, SRGN, SRPX, SSBP2, ST6GALNAC2, SV2C, TAC1, TBC1D31,
TCF7L1, TCN1, TECR, TGFA, TIAM1, TIMM9, TLE4, TMEM45A, TMT1A, TNFSF13, TP63, TPPP3, TSPO, TSPYL5, UCP2, UGT8, VAT1, VDR, VWF, WLS, ZHX2, ZIC1, ZMIZ1, ZNF274, ZSCAN18

Down-regulated or lower (242):
ABCD3, ABCG2, ACTG2, ACTN1, ADAM19, ADCY1, AGT, AHSG, AIDA, AK4, ALB, ALDH1A2, ALDH1B1, AMACR, AMBP, ANKRD28, ANXA2, ANXA3, ANXA5, ANXA6, AP1S2, APOA2, APOB, APOC3, APOH,
ARL6IP5, ARPC5, ATF3, ATP2B4, ATP5F1C, BAG2, BCHE, BEX1, BEX3, BIRC3, BTG3, CADM1, CALD1, CAPRIN1, CD2, CD44, CD52, CDH2, CEACAM1, CES1, CGA, CGRRF1, CHMP5, CKB, CKS2,
CLDN1, CLU, CNN1, COG5, COL10A1, COL4A2, COL4A5, COMMD10, CORO1C, COX7B, CPB2, CREB3, CREM, CRYZL1, CST1, CST2, CST4, CXADR, CXCL10, CXCL13, CYP4B1, DCHS1, DENND2D, DES, DIO2,
DLG5, DNAJC12, DSP, DSTN, DUSP2, DUSP3, EAPP, EIF5A, ESR1, EVL, FASTKD3, FILIP1L, FLNA, FMO5, FNBP1, FOLR1, FOXA2, FOXF1, GATA2, GDE1, GGCX, GLIPR1, GLRX3, GLUD2, GREB1,
GTF2H1, HACD1, HDGFL3, HLF, HNMT, HPGD, HSD17B6, HSPB8, IGF2BP3, IL32, ILK, ISG15, KCNE4, KCNMA1, KCNMB1, KCTD5, KLF10, KLK3, KRT18, KRT8, L1CAM, LAMC1, LBH, LGALS3, LPP,
LSM1, MAOB, MAPKAPK5, MAPRE1, ME2, MEIS1, MEX3D, MICAL2, MITF, MMD, MMP11, MRPL17, MRPS30, MSX1, MXI1, MYT1L, NEK7, NFE2L3, NNMT, NPTN, NPTX1, NPTXR, NREP, NRGN, NUDT11,
ODC1, OLFM1, OLR1, OSBPL11, PAEP, PAGE4, PALLD, PARVA, PBK, PCSK6, PDCD10, PDHX, PDLIM7, PEA15, PGC, PIK3C2A, PLA2G5, PNO1, PPP1CA, PPP1CB, PPP1R12A, PPP2CB, PPT1, PSMA1, PSMA3,
PSMA6, PSMC3, PTER, PTPRO, PTTG1IP, RAB32, RALB, RAMP1, RBM7, RBPMS, RBX1, RCHY1, REL, RELB, REPS2, RGS10, RRAS, RRAS2, RUBCNL, SDC2, SEC23A, SERPIND1, SET, SFTPD, SGPP1,
SHROOM2, SHTN1, SLC16A1, SLC1A3, SLC24A3, SLC25A46, SLC2A3, SLC30A1, SLC39A6, SORD, SPINK1, SPTSSA, STAT1, STXBP6, SUMO1, SYT1, TAGLN2, TBX3, TCEAL9, TCIM, TGM2, TIGAR, TIMM8B, TIMP3, TMEM126B,
TMEM158, TMPRSS2, TNS1, TPST2, TSC22D1, TTR, TXNDC9, UBE2E1, UEVLD, UNC13B, VCL, VTN, WDR1, WFDC1, WFDC2, ZNF195, ZYX
